CPC006 A549 6H-b675700.cdx-0.04
Homo sapiens, Enrichr library LINCS L1000 Chem Pert

Set type: genes differentially expressed after treatment with a drug or compound
Resource: https://clue.io/

Up-regulated or higher (132):
- ADAM10 (ADAM metallopeptidase domain 10)
- ADCYAP1 (adenylate cyclase activating polypeptide 1)
- ADH5 (alcohol dehydrogenase 5 (class III), chi polypeptide)
- AMDHD2 (amidohydrolase domain containing 2)
- AP2S1 (adaptor related protein complex 2 subunit sigma 1)
- AP3S2 (adaptor related protein complex 3 subunit sigma 2)
- APOE (apolipoprotein E)
- ARL4A (ARF like GTPase 4A)
- ARL6IP1 (ARL6 interacting reticulophagy regulator 1)
- ASRGL1 (asparaginase and isoaspartyl peptidase 1)
- ATP2C1 (ATPase secretory pathway Ca2+ transporting 1)
- ATP9B (ATPase phospholipid transporting 9B)
- BMP7 (bone morphogenetic protein 7)
- BSPRY (B-box and SPRY domain containing)
- BTNL2 (butyrophilin like 2)
- C11orf71 (chromosome 11 open reading frame 71)
- C2CD5 (C2 calcium dependent domain containing 5)
- C5 (complement C5)
- C6orf62 (chromosome 6 open reading frame 62)
- CACNA1G (calcium voltage-gated channel subunit alpha1 G)
- CAPG (capping actin protein, gelsolin like)
- CAPN11 (calpain 11)
- CBLL1 (Cbl proto-oncogene like 1)
- CCL25 (C-C motif chemokine ligand 25)
- CD40 (CD40 molecule)
- CDH3 (cadherin 3)
- CDHR1 (cadherin related family member 1)
- CDK18 (cyclin dependent kinase 18)
- CEP72 (centrosomal protein 72)
- CFH (complement factor H)
- CLDN7 (claudin 7)
- COL8A2 (collagen type VIII alpha 2 chain)
- COPS7A (COP9 signalosome subunit 7A)
- CRY2 (cryptochrome circadian regulator 2)
- CYP2J2 (cytochrome P450 family 2 subfamily J member 2)
- CYP2W1 (cytochrome P450 family 2 subfamily W member 1)
- DBH (dopamine beta-hydroxylase)
- DCAF10 (DDB1 and CUL4 associated factor 10)
- DDX28 (DEAD-box helicase 28)
- DICER1 (dicer 1, ribonuclease III)
- DMAC2 (distal membrane arm assembly component 2)
- DMD (dystrophin)
- EDA2R (ectodysplasin A2 receptor)
- ELAC2 (elaC ribonuclease Z 2)
- ELAVL2 (ELAV like RNA binding protein 2)
- EMC7 (ER membrane protein complex subunit 7)
- ENC1 (ectodermal-neural cortex 1)
- ENDOU (endonuclease, poly(U) specific)
- EPOR (erythropoietin receptor)
- ERBIN (erbb2 interacting protein)
- ERLIN1 (ER lipid raft associated 1)
- EZH1 (enhancer of zeste 1 polycomb repressive complex 2 subunit)
- FBN1 (fibrillin 1)
- FBXL12 (F-box and leucine rich repeat protein 12)
- FNBP1 (formin binding protein 1)
- FOXC2 (forkhead box C2)
- GNAQ (G protein subunit alpha q)
- GRID2 (glutamate ionotropic receptor delta type subunit 2)
- GRK4 (G protein-coupled receptor kinase 4)
- HNF4G (hepatocyte nuclear factor 4 gamma)
- HSP90B1 (heat shock protein 90 beta family member 1)
- HSPH1 (heat shock protein family H (Hsp110) member 1)
- IGHM (immunoglobulin heavy constant mu)
- IL6ST (interleukin 6 cytokine family signal transducer)
- JUN (Jun proto-oncogene, AP-1 transcription factor subunit)
- KCNK1 (potassium two pore domain channel subfamily K member 1)
- KIF5C (kinesin family member 5C)
- KLHL21 (kelch like family member 21)
- MAIP1 (matrix AAA peptidase interacting protein 1)
- MELK (maternal embryonic leucine zipper kinase)
- MNAT1 (MNAT1 component of CDK activating kinase)
- MPC2 (mitochondrial pyruvate carrier 2)
- MRM1 (mitochondrial rRNA methyltransferase 1)
- MTHFD2 (methylenetetrahydrofolate dehydrogenase (NADP+ dependent) 2, methenyltetrahydrofolate cyclohydrolase)
- MVB12B (multivesicular body subunit 12B)
- NOP14-AS1 (NOP14 antisense RNA 1)
- NOS3 (nitric oxide synthase 3)
- OGT (O-linked N-acetylglucosamine (GlcNAc) transferase)
- OTULINL (OTU deubiquitinase with linear linkage specificity like)
- PAIP1 (poly(A) binding protein interacting protein 1)
- PAX8 (paired box 8)
- PHGDH (phosphoglycerate dehydrogenase)
- PHKB (phosphorylase kinase regulatory subunit beta)
- PKLR (pyruvate kinase L/R)
- PKP3 (plakophilin 3)
- PLP1 (proteolipid protein 1)
- PLS3 (plastin 3)
- PLSCR2 (phospholipid scramblase 2)
- PLXDC1 (plexin domain containing 1)
- PLXNA1 (plexin A1)
- PODXL (podocalyxin like)
- POLR3F (RNA polymerase III subunit F)
- PPARG (peroxisome proliferator activated receptor gamma)
- PPP1CC (protein phosphatase 1 catalytic subunit gamma)
- PPP1R14B (protein phosphatase 1 regulatory inhibitor subunit 14B)
- PRCP (prolylcarboxypeptidase)
- PRDX3 (peroxiredoxin 3)
- PRX (periaxin)
- PTK2B (protein tyrosine kinase 2 beta)
- RFPL2 (ret finger protein like 2)
- RFX1 (regulatory factor X1)
- RGS5 (regulator of G protein signaling 5)
- RITA1 (RBPJ interacting and tubulin associated 1)
- RPL18 (ribosomal protein L18)
- RPL31 (ribosomal protein L31)
- SIKE1 (suppressor of IKBKE 1)
- SLC22A1 (solute carrier family 22 member 1)
- SLC25A13 (solute carrier family 25 member 13)
- SLC29A1 (solute carrier family 29 member 1 (Augustine blood group))
- SLC30A10 (solute carrier family 30 member 10)
- SLC38A7 (solute carrier family 38 member 7)
- SLC3A2 (solute carrier family 3 member 2)
- SMYD3 (SET and MYND domain containing 3)
- SNCA (synuclein alpha)
- SOD2 (superoxide dismutase 2)
- SPINK2 (serine peptidase inhibitor Kazal type 2)
- SPPL2B (signal peptide peptidase like 2B)
- SQOR (sulfide quinone oxidoreductase)
- SRC (SRC proto-oncogene, non-receptor tyrosine kinase)
- SSTR3 (somatostatin receptor 3)
- STIMATE (STIM activating enhancer)
- STXBP1 (syntaxin binding protein 1)
- STXBP2 (syntaxin binding protein 2)
- TAF4 (TATA-box binding protein associated factor 4)
- TCERG1 (transcription elongation regulator 1)
- TRIM13 (tripartite motif containing 13)
- UBE2C (ubiquitin conjugating enzyme E2 C)
- UBQLN2 (ubiquilin 2)
- XPNPEP1 (X-prolyl aminopeptidase 1)
- ZNF586 (zinc finger protein 586)
- ZSWIM1 (zinc finger SWIM-type containing 1)
- ZXDB (zinc finger X-linked duplicated B)

Down-regulated or lower (115):
ATP2B1, CAPN1, ABCC6, DLEC1, MARCKS, BMP8A, KDELR2, B3GALT1, EIF5A, CD6, FERMT2, POP4, OGDH, CCL5, ENPP1, EHMT1, ATP5PD, ZNHIT6, MISP, CFLAR, NOC2L, DCAF6, BHLHE40, ZNF79, ZNF148,
LETM1, ARHGEF17, GABRR2, ZNHIT2, COPZ1, MSH6, METTL4, CHN2, CDKN2D, CACNB1, NSUN5, ACAA2, PRY, CD3E, TNFRSF4, AGL, KDSR, KIAA0509, ZZEF1, CD63, GBE1, EPHA3, DRD1, ZNF783, FOXG1,
ATP6V0C, PUS7L, CGREF1, CD47, AOX1, ZYX, PSMG1, GOLGB1, EGFR, ZSCAN12, ATF5, ADCY9, ERAP1, HGF, LBP, DENR, BLOC1S1, EFNA4, ZSCAN16, LPGAT1, ZNHIT3, ARHGAP33, CCR4, HESX1, HLA-DMA,
SRCAP, CD164, H2BC5, HDAC6, ATG3, ARHGAP19, RPAP1, LOC100170939, CYTH1, IDH1, BAHCC1, CDK16, CAPZA1, HBB, KAT7, ASAP2, LHX1, NPR2, AKT1, CD93, LINC01565, KHDRBS3, DPH2, HLTF, AMACR,
ALG12, TBC1D31, EIF2B3, KCND3, AKTIP, EGLN1, PPP2R5D, PRUNE1, CA4, IFT74, ATXN1, DIPK2B, CROCCP3, ABCC8, CCDC40
